Silenced gene: SV2A
Species: Homo sapiens
Database: CM4AI KOLF21J CRISPRi Gene Perturbation Atlas, Harmonizome

Up-regulated genes (224):
EEF1A1, CLEC18B, TLX2, SAA2, CYP8B1, LMAN1L, ENTPD8, CPED1, HMOX1, FCER1G, F2, ZNF419, SLX1B, XCL1, KCNS1, CARD16, HTR3B, GJC2, PKIA, PPP1R14C, DRP2, GPR85, WNT8B, TRIM55, TNFRSF17,
SLC22A8, IHO1, N4BP2L1, SLAMF6, SLC6A13, DNAI7, SACK1A, KCNK18, CHPT1, DYDC1, SLITRK6, RRAD, OTOS, LOC124902436, GREB1L, EDN2, ALB, C10orf143, SEC22A, CEACAM8, TGM3, AVPR1B, LCA5, PLAAT4, SYCP1,
VSIR, ADAM8, SLC33A2, CHMP5, MOBP, ZNF726, SULT2A1, MZB1, CYP4A22, SLC38A3, ANAPC1, LAIR1, CLEC6A, IQCF1, CD63, PDE6B, DPH2, MLN, GABRA1, KCNK7, MAP3K7CL, KRTAP13-4, PDCD1LG2, VCX3A, OR52H1,
SPINK9, NR2F1, TJP2, CCL5, FANCL, OR13G1, OPALIN, OVOL1, GJD2, GSTT4, ZNF503, LYVE1, C11orf87, PCDH8, ATP5F1A, MPI, PSG9, TNNI1, ZKSCAN7, ABCC9, SCNN1G, BRDT, TARBP2, HRH4, ZNF835,
GPRC5A, CHRNG, KLK6, ZNF638, LMX1A, CNEP1R1, RAB7B, PGA5, HOATZ, SPMAP2L, TNFRSF13B, UGT2B7, PLEKHH3, STARD13, THEM5, PPEF2, NAPSA, MMP19, TMEM39A, KLK4, OR3A1, CTAG2, GNAT3, MEIG1, SNRNP40,
NXPH3, MUC1, C1orf74, VTCN1, TRIM52, PCDHGB4, DHH, SBSN, TBC1D28, TEX38, NAA35, THPO, FAM163A, OXT, SCRT1, DDHD2, WT1, NUBP2, MT3, ZFP3, TBX1, EXT1, COX15, DLGAP2, LRRC70,
PCDHA3, ISYNA1, MIIP, CACNG2, GPAT3, CST1, CCDC70, FOXA1, AICDA, C18orf63, MYOC, GLB1, MTX3, LY6S, FMOD, ARHGAP30, SPINK6, TLR8, PSME2, LSM11, IFT54, NTRK1, DSG3, GOLGA8M, PPP4C,
CCR9, LDB1, ZNF257, ISL2, MUC13, SOHLH1, THRSP, TLR7, LAMP2, CFAP210, SNRNP70, PCDHGB5, SUPT6H, NT5DC4, TOR3A, DRD4, PPP2R1B, CFAP184, TXLNB, PRSS41, CCL27, LRCOL1, TGM6, TEX48, BTK,
ECM1, MIP, NINJ2, SLC46A2, TLX3, HTR4, MYF6, RBM42, TBC1D21, CD1C, MEP1A, ATOH1, TAS2R46, POU3F4, SRARP, ROR1, KLRF1, CEP19, NDUFC1, EHF, COX7B2, ADORA3, ADGRA1, NEUROG3
